BRD-K49669041_BX-912_BT20_24_h_10_um
Homo sapiens, Harmonizome dataset LINCS L1000 CMAP Signatures of Differentially Expressed Genes for Small Molecules

Set type: small molecule perturbation
Association: gene-small molecule associations by differential expression of gene following small molecule perturbation
Measurement: gene expression by L1000 assay

Increased expression (37):
COL1A2, FHL1, AKR1C2, SYNE3, DPYSL2, GUCY1A1, SELENBP1, SH3BP5, PTN, ITGBL1, 1060P11.3, AKR1C3, LOXL1, BGN, RAP1GAP, THBS2, GULP1, GPD1L, COL3A1, GPM6B, ACKR3, FGG, DCN, MFAP2, ZBTB18,
CSGALNACT1, IGFBP4, LRRC17, PRUNE1, KIT, SATB1, ASPN, DLK1, ADD3, COL1A1, IKBKB, AUTS2

Decreased expression (37):
ADM, AIM2, CCL5, CCN1, CD8A, CDH6, CHGB, CRIM1, CXCL13, DDX21, DDX3Y, DEFA5, DEPP1, EIF1AY, FGFR2, FLRT3, FOXO3, GATM, GPRC5A, GZMA, HSPA2, JUN, LY75, MME, NIBAN1,
NT5E, PRKAR2B, RARRES1, REG3A, RGS1, SLC22A4, SNX10, TBXA2R, TENT5A, TMEM255A, TOR1A, TSPAN5
